Organism: Homo sapiens
Source: Harmonizome dataset LINCS L1000 CMAP Signatures of Differentially Expressed Genes for Small Molecules
Set type: small molecule perturbation
Association: gene-small molecule associations by differential expression of gene following small molecule perturbation
Measurement: gene expression by L1000 assay

Increased expression (83):
- BTN3A3 (butyrophilin subfamily 3 member A3)
- SHFL (shiftless antiviral inhibitor of ribosomal frameshifting)
- ERAP1 (endoplasmic reticulum aminopeptidase 1)
- DDX60 (DExD/H-box helicase 60)
- IFIT3 (interferon induced protein with tetratricopeptide repeats 3)
- IFIT1 (interferon induced protein with tetratricopeptide repeats 1)
- LAP3 (leucine aminopeptidase 3)
- HCP5 (HLA complex P5)
- PERP (p53 apoptosis effector related to PMP22)
- DDIT4 (DNA damage inducible transcript 4)
- LAMP3 (lysosome associated membrane protein 3)
- SLC1A4 (solute carrier family 1 member 4)
- TRIM22 (tripartite motif containing 22)
- SERP1 (stress associated endoplasmic reticulum protein 1)
- RTP4 (receptor transporter protein 4)
- NIBAN1 (niban apoptosis regulator 1)
- IRF9 (interferon regulatory factor 9)
- ME1 (malic enzyme 1)
- HLA-B (major histocompatibility complex, class I, B)
- LGALS3BP (galectin 3 binding protein)
- EIF2AK2 (eukaryotic translation initiation factor 2 alpha kinase 2)
- OAS1 (2'-5'-oligoadenylate synthetase 1)
- HERC5 (HECT and RLD domain containing E3 ubiquitin protein ligase 5)
- HERC6 (HECT and RLD domain containing E3 ubiquitin protein ligase family member 6)
- TAP1 (transporter 1, ATP binding cassette subfamily B member)
- LY6E (lymphocyte antigen 6 family member E)
- PARP12 (poly(ADP-ribose) polymerase family member 12)
- SERPING1 (serpin family G member 1)
- DDIT3 (DNA damage inducible transcript 3)
- IFI6 (interferon alpha inducible protein 6)
- ZC3HAV1 (zinc finger CCCH-type containing, antiviral 1)
- HMOX1 (heme oxygenase 1)
- IFI35 (interferon induced protein 35)
- PSMB8 (proteasome 20S subunit beta 8)
- IFITM1 (interferon induced transmembrane protein 1)
- TMPRSS2 (transmembrane serine protease 2)
- 1060P11.3
- IFI27 (interferon alpha inducible protein 27)
- ISG20 (interferon stimulated exonuclease gene 20)
- PSMB9 (proteasome 20S subunit beta 9)
- STAT1 (signal transducer and activator of transcription 1)
- HLA-F (major histocompatibility complex, class I, F)
- OASL (2'-5'-oligoadenylate synthetase like)
- ARL4C (ARF like GTPase 4C)
- PLEKHA5 (pleckstrin homology domain containing A5)
- SLC1A3 (solute carrier family 1 member 3)
- IFI44 (interferon induced protein 44)
- JADE2 (jade family PHD finger 2)
- TPD52L1 (TPD52 like 1)
- USP18 (ubiquitin specific peptidase 18)
- NMI (N-myc and STAT interactor)
- ISG15 (ISG15 ubiquitin like modifier)
- OAS2 (2'-5'-oligoadenylate synthetase 2)
- HLA-G (major histocompatibility complex, class I, G)
- IFI44L (interferon induced protein 44 like)
- MX2 (MX dynamin like GTPase 2)
- CLDN3 (claudin 3)
- CXCL10 (C-X-C motif chemokine ligand 10)
- CCL8 (C-C motif chemokine ligand 8)
- FTH1 (ferritin heavy chain 1)
- IRF7 (interferon regulatory factor 7)
- GBP1 (guanylate binding protein 1)
- HLA-C (major histocompatibility complex, class I, C)
- OAS3 (2'-5'-oligoadenylate synthetase 3)
- CSRP1 (cysteine and glycine rich protein 1)
- SAMD9 (sterile alpha motif domain containing 9)
- CXCL11 (C-X-C motif chemokine ligand 11)
- IFIH1 (interferon induced with helicase C domain 1)
- SP100 (SP100 nuclear body protein)
- BST2 (bone marrow stromal cell antigen 2)
- IFI16 (interferon gamma inducible protein 16)
- MX1 (MX dynamin like GTPase 1)
- MUC16 (mucin 16, cell surface associated)
- CDK17 (cyclin dependent kinase 17)
- RSAD2 (radical S-adenosyl methionine domain containing 2)
- RIGI (RNA sensor RIG-I)
- MYOF (myoferlin)
- HERPUD1 (homocysteine inducible ER protein with ubiquitin like domain 1)
- IFIT5 (interferon induced protein with tetratricopeptide repeats 5)
- XAF1 (XIAP associated factor 1)
- ALOX5 (arachidonate 5-lipoxygenase)
- PLSCR1 (phospholipid scramblase 1)
- UBE2L6 (ubiquitin conjugating enzyme E2 L6)

Decreased expression (29):
- RGS2 (regulator of G protein signaling 2)
- ERBB2 (erb-b2 receptor tyrosine kinase 2)
- ZBTB18 (zinc finger and BTB domain containing 18)
- MYH3 (myosin heavy chain 3)
- TNNC1 (troponin C1, slow skeletal and cardiac type)
- ID1 (inhibitor of DNA binding 1)
- BMP2 (bone morphogenetic protein 2)
- CRIP1 (cysteine rich protein 1)
- MEF2C (myocyte enhancer factor 2C)
- FABP1 (fatty acid binding protein 1)
- S100P (S100 calcium binding protein P)
- MLLT11 (MLLT11 transcription factor 7 cofactor)
- CXCL14 (C-X-C motif chemokine ligand 14)
- CNN3 (calponin 3)
- CRYAB (crystallin alpha B)
- ACTC1 (actin alpha cardiac muscle 1)
- DAG1 (dystroglycan 1)
- CD151 (CD151 molecule (Raph blood group))
- ID3 (inhibitor of DNA binding 3)
- VCAN (versican)
- MAGEA3 (MAGE family member A3)
- NFIB (nuclear factor I B)
- NEFL (neurofilament light chain)
- CELF2 (CUGBP Elav-like family member 2)
- PROM1 (prominin 1)
- CXADR (CXADR cell adhesion molecule)
- CALD1 (caldesmon 1)
- TTN (titin)
- DHDDS (dehydrodolichyl diphosphate synthase subunit)

Set: BRD-A90643929_-666_SKB_24.0_h_10.0_um
